Organism: Homo sapiens
Source: Harmonizome dataset Tahoe Therapeutics Tahoe 100M Perturbation Atlas
Set type: drug perturbation
Association: gene-drug perturbation associations by differential expression of gene following drug perturbation
Measurement: gene expression by RNA-seq

Increased expression (100):
MYH9, IGFBP5, HSP90AB1, ACSS2, HMGCS1, TMSB4X, ZMYND8, MDM2, SET, PTMA, GRB10, YWHAZ, FAM13A, HSP90AA1, PGK1, MUC6, EEF2, MACF1, CEP250, TMEM123, SYNE2, KMT2E, ATP8B1, P4HA1, ELF3,
KIF16B, ACSL3, SRRM2, DSPP, PPP1R15A, GSE1, TPM3, RNASE1, SREBF2, ZNF292, UBA6, HNRNPA1, NAMPT, PDK3, CALR, ESYT2, TOP2A, TNFAIP2, HILPDA, PBX1, SEC23A, KDM3A, KMT2C, HMGB2, HSPD1,
HSPA8, RAB6A, AKAP9, TAC4, ECT2, MIDEAS, FADS2, CCNY, FNBP1L, ALCAM, TPD52, ADAM17, PLEC, EFNA1, RPL3, DGKD, DSCAM, DNAJB6, KCTD3, YEATS2, NFKBIA, CD46, SPTAN1, CCDC6, YWHAG,
ICAM1, YWHAQ, PTBP2, HUWE1, LRBA, NBAS, USP53, P4HB, BCAS1, BIRC3, SERPINA3, LRRC1, RTN4, GOLPH3, MSMO1, SLC12A7, ZFHX3, ZBTB10, DIP2C, SREK1, NUP58, KRT8, ZFP36L1, NUMA1, PDCD4

Decreased expression (100):
- CATSPERB (catsper channel auxiliary subunit beta)
- CDK12 (cyclin dependent kinase 12)
- RPL19 (ribosomal protein L19)
- GAPDH (glyceraldehyde-3-phosphate dehydrogenase)
- MT2A (metallothionein 2A)
- INTS6 (integrator complex subunit 6)
- THSD4 (thrombospondin type 1 domain containing 4)
- ABCC3 (ATP binding cassette subfamily C member 3)
- S100A8 (S100 calcium binding protein A8)
- FNDC3A (fibronectin type III domain containing 3A)
- TRPS1 (transcriptional repressor GATA binding 1)
- S100A9 (S100 calcium binding protein A9)
- ASPH (aspartate beta-hydroxylase)
- RAB7A (RAB7A, member RAS oncogene family)
- RIMS2 (regulating synaptic membrane exocytosis 2)
- ZSWIM6 (zinc finger SWIM-type containing 6)
- ST3GAL1 (ST3 beta-galactoside alpha-2,3-sialyltransferase 1)
- GOLGB1 (golgin B1)
- SERPINB4 (serpin family B member 4)
- SERPINB3 (serpin family B member 3)
- YWHAB (tyrosine 3-monooxygenase/tryptophan 5-monooxygenase activation protein beta)
- RPS6KA3 (ribosomal protein S6 kinase A3)
- ADARB1 (adenosine deaminase RNA specific B1)
- SMYD3 (SET and MYND domain containing 3)
- NTN4 (netrin 4)
- RARRES1 (retinoic acid receptor responder 1)
- PTPRK (protein tyrosine phosphatase receptor type K)
- PHLDB2 (pleckstrin homology like domain family B member 2)
- EXT1 (exostosin glycosyltransferase 1)
- SRCIN1 (SRC kinase signaling inhibitor 1)
- OSMR (oncostatin M receptor)
- TPT1 (tumor protein, translationally-controlled 1)
- STRN3 (striatin 3)
- LPP (LIM domain containing preferred translocation partner in lipoma)
- MMP24OS (MMP24 opposite strand)
- ZFAND3 (zinc finger AN1-type containing 3)
- ITGA2 (integrin subunit alpha 2)
- UBE2H (ubiquitin conjugating enzyme E2 H)
- CYP1B1 (cytochrome P450 family 1 subfamily B member 1)
- ARID5B (AT-rich interaction domain 5B)
- NABP1 (nucleic acid binding protein 1)
- SEPTIN9 (septin 9)
- PSMD3 (proteasome 26S subunit, non-ATPase 3)
- CCND1 (cyclin D1)
- NIPBL (NIPBL cohesin loading factor)
- MYO1D (myosin ID)
- STXBP4 (syntaxin binding protein 4)
- TC2N (tandem C2 domains, nuclear)
- KRT86 (keratin 86)
- ZNF217 (zinc finger protein 217)
- GLCCI1 (glucocorticoid induced 1)
- AGAP1 (ArfGAP with GTPase domain, ankyrin repeat and PH domain 1)
- RAB22A (RAB22A, member RAS oncogene family)
- PARP14 (poly(ADP-ribose) polymerase family member 14)
- HNRNPC (heterogeneous nuclear ribonucleoprotein C)
- GRB7 (growth factor receptor bound protein 7)
- RPL23 (ribosomal protein L23)
- SP100 (SP100 nuclear body protein)
- PIK3R3 (phosphoinositide-3-kinase regulatory subunit 3)
- PRKCA (protein kinase C alpha)
- CD55 (CD55 molecule (Cromer blood group))
- DYNLRB1 (dynein light chain roadblock-type 1)
- NRIP1 (nuclear receptor interacting protein 1)
- PATJ (PATJ crumbs cell polarity complex component)
- ATP2B1 (ATPase plasma membrane Ca2+ transporting 1)
- S100A7 (S100 calcium binding protein A7)
- PLCB1 (phospholipase C beta 1)
- ATXN1 (ataxin 1)
- ANKHD1 (ankyrin repeat and KH domain containing 1)
- GMDS (GDP-mannose 4,6-dehydratase)
- EGFR (epidermal growth factor receptor)
- RABGEF1 (RAB guanine nucleotide exchange factor 1)
- ASCC3 (activating signal cointegrator 1 complex subunit 3)
- NCOA7 (nuclear receptor coactivator 7)
- CEMIP (cell migration inducing hyaluronidase 1)
- PLSCR2 (phospholipid scramblase 2)
- ACACA (acetyl-CoA carboxylase alpha)
- S100A14 (S100 calcium binding protein A14)
- BPTF (bromodomain PHD finger transcription factor)
- PPP6R3 (protein phosphatase 6 regulatory subunit 3)
- HERC4 (HECT and RLD domain containing E3 ubiquitin protein ligase 4)
- MCL1 (MCL1 apoptosis regulator, BCL2 family member)
- SMAD3 (SMAD family member 3)
- STAU1 (staufen double-stranded RNA binding protein 1)
- IL1RAPL2 (interleukin 1 receptor accessory protein like 2)
- GRHL2 (grainyhead like transcription factor 2)
- SEMA3C (semaphorin 3C)
- ASH1L (ASH1 like histone lysine methyltransferase)
- ITGA3 (integrin subunit alpha 3)
- DDX60L (DExD/H-box 60 like)
- MIPOL1 (mirror-image polydactyly 1)
- SOS2 (SOS Ras/Rho guanine nucleotide exchange factor 2)
- UQCC1 (ubiquinol-cytochrome c reductase complex assembly factor 1)
- JMJD1C (jumonji domain containing 1C)
- CUX1 (cut like homeobox 1)
- FBXL20 (F-box and leucine rich repeat protein 20)
- PPP1R10 (protein phosphatase 1 regulatory subunit 10)
- PFDN4 (prefoldin subunit 4)
- MLLT6 (MLLT6, PHD finger containing)
- ZNFX1 (zinc finger NFX1-type containing 1)

Set: Flumatinib (mesylate)_BT-474
Flumatinib (mesylate) perturbation in BT-474 cell line (Tahoe Therapeutics)
